# Peretinoin_NCI-H1573

Organism: Homo sapiens
Source: Harmonizome dataset Tahoe Therapeutics Tahoe 100M Perturbation Atlas
Set type: drug perturbation
Association: gene-drug perturbation associations by differential expression of gene following drug perturbation
Measurement: gene expression by RNA-seq

Peretinoin perturbation in NCI-H1573 cell line (Tahoe Therapeutics)

Increased expression (100):
- TMSB10 (thymosin beta 10)
- GAPDH (glyceraldehyde-3-phosphate dehydrogenase)
- LAMC2 (laminin subunit gamma 2)
- PTMA (prothymosin alpha)
- MYH9 (myosin heavy chain 9)
- THSD4 (thrombospondin type 1 domain containing 4)
- DTNA (dystrobrevin alpha)
- ITGB1 (integrin subunit beta 1)
- RPS3 (ribosomal protein S3)
- VOPP1 (VOPP1 WW domain binding protein)
- CYP24A1 (cytochrome P450 family 24 subfamily A member 1)
- SAMD4A (sterile alpha motif domain containing 4A)
- MT2A (metallothionein 2A)
- NDRG1 (N-myc downstream regulated 1)
- S100A10 (S100 calcium binding protein A10)
- SHANK2 (SH3 and multiple ankyrin repeat domains 2)
- ACTG1 (actin gamma 1)
- GRAMD1B (GRAM domain containing 1B)
- TRIO (trio Rho guanine nucleotide exchange factor)
- SLTM (SAFB like transcription modulator)
- SPAG9 (sperm associated antigen 9)
- FAM13A (family with sequence similarity 13 member A)
- PYGL (glycogen phosphorylase L)
- MYO5B (myosin VB)
- TNIP1 (TNFAIP3 interacting protein 1)
- GSK3B (glycogen synthase kinase 3 beta)
- MSN (moesin)
- RUNX1 (RUNX family transcription factor 1)
- RASA2 (RAS p21 protein activator 2)
- MAP4K4 (mitogen-activated protein kinase kinase kinase kinase 4)
- TSC22D2 (TSC22 domain family member 2)
- SCEL (sciellin)
- ANXA2 (annexin A2)
- SIPA1L1 (signal induced proliferation associated 1 like 1)
- PKM (pyruvate kinase M1/2)
- FHIP1A (FHF complex subunit HOOK interacting protein 1A)
- MACF1 (microtubule actin crosslinking factor 1)
- JMJD1C (jumonji domain containing 1C)
- FTL (ferritin light chain)
- AKAP12 (A-kinase anchoring protein 12)
- CALM1 (calmodulin 1)
- EXT1 (exostosin glycosyltransferase 1)
- LAMA4 (laminin subunit alpha 4)
- ITGA2 (integrin subunit alpha 2)
- FTH1 (ferritin heavy chain 1)
- RTN4 (reticulon 4)
- LDHA (lactate dehydrogenase A)
- TES (testin LIM domain protein)
- HSP90B1 (heat shock protein 90 beta family member 1)
- CD55 (CD55 molecule (Cromer blood group))
- KRT18 (keratin 18)
- ASPH (aspartate beta-hydroxylase)
- AKAP13 (A-kinase anchoring protein 13)
- FNDC3B (fibronectin type III domain containing 3B)
- ADAM9 (ADAM metallopeptidase domain 9)
- LAMB3 (laminin subunit beta 3)
- ERRFI1 (ERBB receptor feedback inhibitor 1)
- SMAD3 (SMAD family member 3)
- STC1 (stanniocalcin 1)
- CSTB (cystatin B)
- BNIP3L (BCL2 interacting protein 3 like)
- MORF4L2 (mortality factor 4 like 2)
- LRBA (LPS responsive beige-like anchor protein)
- RPL37A (ribosomal protein L37a)
- KCNMA1 (potassium calcium-activated channel subfamily M alpha 1)
- FLNB (filamin B)
- HSP90AA1 (heat shock protein 90 alpha family class A member 1)
- RPS12 (ribosomal protein S12)
- AFF1 (ALF transcription elongation factor 1)
- CSNK1A1 (casein kinase 1 alpha 1)
- SEC61G (SEC61 translocon subunit gamma)
- RPS27 (ribosomal protein S27)
- LMO7 (LIM domain 7)
- MAST4 (microtubule associated serine/threonine kinase family member 4)
- PDE8A (phosphodiesterase 8A)
- CEACAM6 (CEA cell adhesion molecule 6)
- DSPP (dentin sialophosphoprotein)
- MAP3K20 (mitogen-activated protein kinase kinase kinase 20)
- MCL1 (MCL1 apoptosis regulator, BCL2 family member)
- PTPN12 (protein tyrosine phosphatase non-receptor type 12)
- TANC2 (tetratricopeptide repeat, ankyrin repeat and coiled-coil containing 2)
- SRRM2 (serine/arginine repetitive matrix 2)
- NAMPT (nicotinamide phosphoribosyltransferase)
- H1-0 (H1.0 linker histone)
- ABL2 (ABL proto-oncogene 2, non-receptor tyrosine kinase)
- ANKRD11 (ankyrin repeat domain 11)
- ELL2 (elongation factor for RNA polymerase II 2)
- BAIAP2L1 (BAR/IMD domain containing adaptor protein 2 like 1)
- CREB5 (cAMP responsive element binding protein 5)
- CST3 (cystatin C)
- MAML3 (mastermind like transcriptional coactivator 3)
- DYNC1H1 (dynein cytoplasmic 1 heavy chain 1)
- ANXA1 (annexin A1)
- LANCL2 (LanC like glutathione S-transferase 2)
- SON (SON DNA and RNA binding protein)
- HERC4 (HECT and RLD domain containing E3 ubiquitin protein ligase 4)
- HNRNPA2B1 (heterogeneous nuclear ribonucleoprotein A2/B1)
- NEDD4L (NEDD4 like E3 ubiquitin protein ligase)
- PITPNC1 (phosphatidylinositol transfer protein cytoplasmic 1)
- CAPZA2 (capping actin protein of muscle Z-line subunit alpha 2)

Decreased expression (100):
- ERO1A (endoplasmic reticulum oxidoreductase 1 alpha)
- TMTC2 (transmembrane O-mannosyltransferase targeting cadherins 2)
- STAT1 (signal transducer and activator of transcription 1)
- AGO2 (argonaute RISC catalytic component 2)
- TXNRD1 (thioredoxin reductase 1)
- TMEM165 (transmembrane protein 165)
- ZBTB20 (zinc finger and BTB domain containing 20)
- HSPA5 (heat shock protein family A (Hsp70) member 5)
- MGST1 (microsomal glutathione S-transferase 1)
- SLC6A6 (solute carrier family 6 member 6)
- CANX (calnexin)
- EYA2 (EYA transcriptional coactivator and phosphatase 2)
- BTG1 (BTG anti-proliferation factor 1)
- GCLC (glutamate-cysteine ligase catalytic subunit)
- SLC5A3 (solute carrier family 5 member 3)
- ANKRD10 (ankyrin repeat domain 10)
- GPHN (gephyrin)
- DDX17 (DEAD-box helicase 17)
- HDLBP (high density lipoprotein binding protein)
- BIRC3 (baculoviral IAP repeat containing 3)
- SENP5 (SUMO specific peptidase 5)
- RPL35A (ribosomal protein L35a)
- ABLIM1 (actin binding LIM protein 1)
- COX16 (cytochrome c oxidase assembly factor COX16)
- SCD (stearoyl-CoA desaturase)
- ZBTB44 (zinc finger and BTB domain containing 44)
- PNRC1 (proline rich nuclear receptor coactivator 1)
- MARF1 (meiosis regulator and mRNA stability factor 1)
- ZBTB1 (zinc finger and BTB domain containing 1)
- MRPS6 (mitochondrial ribosomal protein S6)
- CCNH (cyclin H)
- USP34 (ubiquitin specific peptidase 34)
- MCTP1 (multiple C2 and transmembrane domain containing 1)
- KHDRBS1 (KH RNA binding domain containing, signal transduction associated 1)
- NSUN6 (NOP2/Sun RNA methyltransferase 6)
- RPS24 (ribosomal protein S24)
- PMP22 (peripheral myelin protein 22)
- ASH1L (ASH1 like histone lysine methyltransferase)
- DNAJC3 (DnaJ heat shock protein family (Hsp40) member C3)
- PTPRD (protein tyrosine phosphatase receptor type D)
- KIAA1217 (KIAA1217)
- PARP14 (poly(ADP-ribose) polymerase family member 14)
- SHOC2 (SHOC2 leucine rich repeat scaffold protein)
- CFDP1 (chromatin remodeling protein CFDP1)
- ADGRF1 (adhesion G protein-coupled receptor F1)
- WWTR1 (WW domain containing transcription regulator 1)
- ZNF292 (zinc finger protein 292)
- SLC7A11 (solute carrier family 7 member 11)
- ARRDC3 (arrestin domain containing 3)
- SLC33A1 (solute carrier family 33 member 1)
- TNRC6A (trinucleotide repeat containing adaptor 6A)
- ARMH4 (armadillo like helical domain containing 4)
- CAMKMT (calmodulin-lysine N-methyltransferase)
- ASCC3 (activating signal cointegrator 1 complex subunit 3)
- EIF2AK2 (eukaryotic translation initiation factor 2 alpha kinase 2)
- IFIH1 (interferon induced with helicase C domain 1)
- TOGARAM1 (TOG array regulator of axonemal microtubules 1)
- TULP3 (TUB like protein 3)
- GPRC5A (G protein-coupled receptor class C group 5 member A)
- ZNF638 (zinc finger protein 638)
- ITFG1 (integrin alpha FG-GAP repeat containing 1)
- GAK (cyclin G associated kinase)
- WDPCP (WD repeat containing planar cell polarity effector)
- SMIM14 (small integral membrane protein 14)
- PSEN1 (presenilin 1)
- FAAH2 (fatty acid amide hydrolase 2)
- MGAT4C (MGAT4 family member C)
- RAP2B (RAP2B, member of RAS oncogene family)
- REL (REL proto-oncogene, NF-kB subunit)
- POM121C (POM121 transmembrane nucleoporin C)
- CEP95 (centrosomal protein 95)
- KDM4C (lysine demethylase 4C)
- ARFGEF2 (ARF guanine nucleotide exchange factor 2)
- JAK1 (Janus kinase 1)
- RBBP6 (RB binding protein 6, ubiquitin ligase)
- GCC2 (GRIP and coiled-coil domain containing 2)
- GOSR1 (golgi SNAP receptor complex member 1)
- NCOA7 (nuclear receptor coactivator 7)
- ERCC6L2 (ERCC excision repair 6 like 2)
- FANK1 (fibronectin type III and ankyrin repeat domains 1)
- ANKHD1 (ankyrin repeat and KH domain containing 1)
- ZXDC (ZXD family zinc finger C)
- ALG11 (ALG11 alpha-1,2-mannosyltransferase)
- ZC3H12B (zinc finger CCCH-type containing 12B)
- TUT4 (terminal uridylyl transferase 4)
- BET1 (Bet1 golgi vesicular membrane trafficking protein)
- MON2 (MON2 regulator of endosome-to-Golgi trafficking)
- ZBTB25 (zinc finger and BTB domain containing 25)
- TM9SF3 (transmembrane 9 superfamily member 3)
- CCDC59 (coiled-coil domain containing 59)
- MAGT1 (magnesium transporter 1)
- MTERF1 (mitochondrial transcription termination factor 1)
- XRN1 (5'-3' exoribonuclease 1)
- FNIP1 (folliculin interacting protein 1)
- KLHL24 (kelch like family member 24)
- PPP1R15B (protein phosphatase 1 regulatory subunit 15B)
- UGDH (UDP-glucose 6-dehydrogenase)
- HDAC9 (histone deacetylase 9)
- GPATCH2 (G-patch domain containing 2)
- ADAR (adenosine deaminase RNA specific)
